Organism: Homo sapiens
Source: Harmonizome dataset LINCS L1000 CMAP CRISPR Knockout Consensus Signatures
Set type: gene perturbation
Association: gene-gene associations by differential expression of gene A following perturbation of gene B
Measurement: gene expression by L1000 assay

Increased expression (250):
SYNGR3 CCND1 S100P IFI27 CLEC2B MAL F2RL1 ISG15 MECOM CA2 CPVL ISG20 CCNG1 IFIT1 IFI44L RGCC ANXA3 AKAP12 CALB1 PSAT1 AOC1 CADM1 CAMK2N1 AK4 PIGP
CHAC1 SST FOLR1 RNASET2 MYO1C ERAP2 GNAI1 DEFB1 ACKR3 ARID4A LMO2 IFI44 TSPAN8 HSPD1 TNFSF10 ETFB SAT1 IFITM1 STMN2 CLDN10 HBB CPD KIF5C SNHG32 PEG3
TGFBR2 GGH ANXA1 GCH1 ATF3 TSPAN1 PON2 PLLP B3GNT2 SELENOP SLC4A4 TRIM22 OAS1 TPM4 HSD11B2 ADD3 SPATS2L HOXB7 PRKCH OXA1L DDX11 LY96 HIGD1A DHRS2 EVI2A
TMEM47 REEP5 PIP5K1B PLSCR1 BTG3 ID3 STOM GNA13 CCL14 MEN1 IL6ST SRPX2 MT1F IFRD2 SLC1A1 CCK LINC00623 FAS DAXX ADAM28 EIF5 ELL2 SP100 PMAIP1 NDN
FZD6 HSPE1 IFIH1 GYPC PLP1 EMX2 OAS2 GPR37 SPON1 CDC42 HERC5 ALDH1A1 RBM7 ELF1 MX1 BAALC HERC6 CFI GBP1 AGPS YIPF5 DYNLRB1 SRPRB SCNN1A DAZAP2
TMBIM1 SLC7A11 ZBTB38 TDRD7 TICAM1 LOX MVP UCHL1 SAMD9 TRAM1 TFDP1 EFNA1 KHDRBS3 DNAJC6 NCOA4 RIPK2 NSA2 RHOBTB3 C1QTNF3 ITGA6 CARMIL1 RTP4 TNFSF4 PTBP3 CASP4
SEMA3B IFITM3 ARHGEF3 DDX60 GAD1 PLPBP ESRP1 OPTN FXYD3 CXCL8 SLC35D2 PDZD2 FKBP5 SLC2A5 WIPI1 TCIM TMEM14A DNAJB9 GALNT12 MT2A SLC39A14 CARHSP1 EDN1 GPR137B DHRS9
DCBLD2 ADAM10 CCNB1IP1 SYT1 ERO1A HSPA2 RSL1D1 HMOX2 C21orf91 MMD MRPS12 OASL STX11 TREM1 WFDC2 FOSL2 HACD3 EBAG9 TMPRSS4 EHHADH ITM2C BCAT1 SET TNFAIP3 STXBP6
OXSM TIMM9 F13A1 TMEM50B GPC3 S100A10 PMP2 CD164 MOAP1 HSPA12A TOX MT1HL1 RMND1 PLEKHB1 ERGIC3 CHMP2B MACIR PUS3 ETNPPL DDHD2 DHRS3 FGF13 FKBP1B GBP2 PRKCD
IMPA1 ME2 CLEC2D IFIT3 GASK1B MARCKS COX5A MSLN MAN1A1 SPCS1 NRCAM SOX17 FBN1 HGD ADPRM H2AC6 CAVIN2 EIF5A RASSF2 AREG KLF9 PNMA2 SLC16A1 DCPH1 ASRGL1

Decreased expression (248):
CHIC2, OLFM4, JCHAIN, GAPDH, KRT14, ZDHHC6, PDLIM3, ZBTB18, TMEM158, AMIGO2, COL6A2, APOD, FASN, XPO7, LDOC1, NOTCH2NLA, MMP1, VEGFA, FBP1, MYBL1, CXCL13, SYNM, KRT15, ENAH, HLA-DQA1,
DEGS1, CHI3L1, RFTN1, PIP, XIC, PLXND1, CCL19, CTBP2, NES, MOK, DDAH1, SPRED2, CROCCP2, NOTCH3, MYH11, TPSAB1, AZGP1, TGFB1I1, MMP9, STK26, MATN2, EML3, TENT4A, SKIC2, TIMP1,
AQP3, PDZRN3, FSTL1, DES, ATP6V1D, MZB1, PDLIM4, PLCB3, TXLNA, TNS1, PDGFRA, ZNF160, DSP, FBN2, PGGHG, ZBTB20, CYP1B1, CRABP2, LPCAT1, RXRA, KRT18, SPG7, MLPH, NVL, NOTCH2,
LY6E, DMPK, ALOX5, RBM26, DGKZ, PPP1R3C, FLNC, TRIO, FBXW12, SPON2, TBX3, ENTREP1, POU2AF1, NCOA3, LMNB2, RAPSN, NAV2, TGM2, SCGB2A2, G6PD, BAHCC1, SORBS2, PLIN2, SPRY2, PRR11,
COL6A1, VTCN1, ESR1, DGCR8, HOXC10, NXN, IKBKE, GLA, DNMT1, DKFZP586I1420, GREM1, SFRP1, IL7R, NBEA, IGFBP5, NKX3-1, ACADVL, HMG20B, TSPAN4, ELN, PDHX, RUFY2, PTP4A3, DUSP5, ANGPTL2,
CD40, EHD2, FARP1, PLA2G7, MGP, IGFBP2, FZD2, SSBP2, ARID1A, TIMM22, AXL, PLPP3, FADS1, KPNA6, MAOB, ARHGEF18, EXT1, CXCL9, GGCT, MAZ, REG1B, SCGB1D2, ADAT1, PEG10, HOMER2,
BGN, GGA1, KCNMB1, BUB3, HDGF, PALLD, ELF5, NIBAN1, KLK2, SFN, SLC4A2, CST6, WNT5B, INTS1, GABRP, CNPY3, RBM8A, PTP4A2, TBCD, SKP2, SRGN, EMP3, EMP2, AGRN, SDC1,
ARHGEF7, KLK3, FIS1, AP2S1, MTCL1, CCL21, SCAF4, FMO2, MICALL2, INSM1, JUND, HNRNPA2B1, KRT17, DGS2, SRD5A1, CNN3, SLC47A1, FAM193A, ISYNA1, CCZ1B, IRS1, LIMCH1, EIF3B, BRD9, TRRAP,
LUM, GPNMB, NME3, SAFB2, TPM2, NSUN5P1, CPSF4, KIAA0930, SLF2, HAUS2, CLEC10A, TNC, ADGRF5, PDGFRB, SMAD7, CTNND1, HMGCS1, PAPSS2, PRKDC, SNRNP40, RBM6, AMOTL2, ADARB1, REPIN1, CKAP4,
MAOA, TLN1, PIM1, NFIB, PLXNB2, SERPING1, ANPEP, CXCL14, AKR1B1, SH2B2, SDC3, RND3, CCNF, PKD2, RAB8A, STK38, NUMA1, AEBP1, A2M, TUBGCP3, SLIT2, SCRIB, PTN

Set: MEI1
meiosis inhibitor 1.  (NCBI Entrez Gene Database, 150365)
Link: https://ncbi.nlm.nih.gov/gene/150365
